Organism: Homo sapiens
Source: Harmonizome dataset Carcinogenome Chemical Perturbation Carcinogenicity Signatures
Set type: small molecule perturbation
Association: gene-small molecule perturbation associations by differential expression of gene following small molecule perturbation
Measurement: gene expression by L1000 assay

Increased expression (32):
- RELB (RELB proto-oncogene, NF-kB subunit)
- H2BC21 (H2B clustered histone 21)
- NR3C1 (nuclear receptor subfamily 3 group C member 1)
- ST3GAL5 (ST3 beta-galactoside alpha-2,3-sialyltransferase 5)
- SPAG4 (sperm associated antigen 4)
- KLHL21 (kelch like family member 21)
- DYRK3 (dual specificity tyrosine phosphorylation regulated kinase 3)
- MICALL1 (MICAL like 1)
- LYN (LYN proto-oncogene, Src family tyrosine kinase)
- TOMM34 (translocase of outer mitochondrial membrane 34)
- SIRT3 (sirtuin 3)
- ADRB2 (adrenoceptor beta 2)
- CCNA1 (cyclin A1)
- NFKB1 (nuclear factor kappa B subunit 1)
- CGRRF1 (cell growth regulator with ring finger domain 1)
- MXRA7 (matrix remodeling associated 7)
- ARHGAP19 (Rho GTPase activating protein 19)
- ECI2 (enoyl-CoA delta isomerase 2)
- FMNL1 (formin like 1)
- HSPA8 (heat shock protein family A (Hsp70) member 8)
- UTP11 (UTP11 small subunit processome component)
- SCG5 (secretogranin V)
- KRT10 (keratin 10)
- NPC2 (NPC intracellular cholesterol transporter 2)
- KATNA1 (katanin catalytic subunit A1)
- TRAPPC2L (trafficking protein particle complex subunit 2L)
- TAB2 (TGF-beta activated kinase 1 (MAP3K7) binding protein 2)
- NPM3 (nucleophosmin/nucleoplasmin 3)
- MAP7D1 (MAP7 domain containing 1)
- SUCLA2 (succinate-CoA ligase ADP-forming subunit beta)
- RBBP8 (RB binding protein 8, endonuclease)
- GNG7 (G protein subunit gamma 7)

Decreased expression (46):
- DNAJA3 (DnaJ heat shock protein family (Hsp40) member A3)
- S100A8 (S100 calcium binding protein A8)
- SLC35B1 (solute carrier family 35 member B1)
- CCNB1 (cyclin B1)
- SLC5A6 (solute carrier family 5 member 6)
- NSDHL (NAD(P) dependent 3-beta-hydroxysteroid dehydrogenase NSDHL)
- G3BP1 (G3BP stress granule assembly factor 1)
- PPP2R5E (protein phosphatase 2 regulatory subunit B'epsilon)
- TLK2 (tousled like kinase 2)
- UBE2L6 (ubiquitin conjugating enzyme E2 L6)
- BCAP31 (B cell receptor associated protein 31)
- MPO (myeloperoxidase)
- CGREF1 (cell growth regulator with EF-hand domain 1)
- GDI1 (GDP dissociation inhibitor 1)
- ITGA9 (integrin subunit alpha 9)
- TMEM214 (transmembrane protein 214)
- SLC38A10 (solute carrier family 38 member 10)
- CETN2 (centrin 2)
- ZNF660-ZNF197 (ZNF660-ZNF197 readthrough)
- VAMP7 (vesicle associated membrane protein 7)
- HYAL2 (hyaluronidase 2)
- SDR39U1 (short chain dehydrogenase/reductase family 39U member 1)
- ATXN2 (ataxin 2)
- TEX2 (testis expressed 2)
- CAPN2 (calpain 2)
- LRRC1 (leucine rich repeat containing 1)
- MAB21L1 (mab-21 like 1)
- ILK (integrin linked kinase)
- ZFP36 (ZFP36 zinc finger CCCH-type)
- ADH7 (alcohol dehydrogenase 7 (class IV), mu or sigma polypeptide)
- FGR (FGR proto-oncogene, Src family tyrosine kinase)
- CSF3 (colony stimulating factor 3)
- PHB1 (prohibitin 1)
- GTF3C2 (general transcription factor IIIC subunit 2)
- GTPBP2 (GTP binding protein 2)
- PREB (prolactin regulatory element binding)
- SSTR5 (somatostatin receptor 5)
- ATAD2B (ATPase family AAA domain containing 2B)
- LHX1 (LIM homeobox 1)
- DNASE1L1 (deoxyribonuclease 1 like 1)
- GPR22 (G protein-coupled receptor 22)
- ALG3 (ALG3 alpha-1,3- mannosyltransferase)
- KLHDC2 (kelch domain containing 2)
- TAFAZZIN (tafazzin, phospholipid-lysophospholipid transacylase)
- SSTR2 (somatostatin receptor 2)
- BFSP1 (beaded filament structural protein 1)

Gene set: CRCGN016_MCF10A.TP53.M_24H:O03
UnTrt perturbation at 24 h in MCF10A.TP53.M (Carcinogenome)
